Gene list: LMBR1
Species: Homo sapiens
Database: Harmonizome dataset CM4AI KOLF21J CRISPRi Gene Perturbation Atlas
Description: limb development membrane protein 1. This gene encodes a member of the LMBR1-like membrane protein family. Another member of this protein family has been shown to be a lipocalin transmembrane receptor. A highly conserved, cis-acting regulatory module for the sonic hedgehog gene is located within an intron of this gene. Consequently, disruption of this genic region can alter sonic hedgehog expression and affect limb patterning, but it is not known if this gene functions directly in limb development. Mutations and chromosomal deletions and rearrangements in this genic region are associated with acheiropody and preaxial polydactyly, which likely result from altered sonic hedgehog expression. [provided by RefSeq, Jul 2008] (NCBI Entrez Gene Database, 64327)
Set type: gene perturbation
Association: gene-gene perturbation associations by differential expression of gene A following perturbation of gene B
Measurement: gene expression by RNA-seq

Increased expression (247):
PRB4, EQTN, USP26, SLC46A3, BSND, MN1, PLIN4, TRIM15, SLC35G5, SOX10, ACVR1C, HORMAD1, HORMAD2, HTR6, CLEC12A, ZACN, RALGDS, PYCR2, GRXCR1, KLK1, SPDYE6, TANC1, USH1G, KLHL34, PLVAP,
TMPRSS11A, PLEKHG3, UPK3A, TNFSF15, RASSF10, MRPL57, HCST, CD164L2, LCN15, CD68, CPB2, CRIP2, CRIP1, DPPA3, CX3CR1, NPIPA5, HEPHL1, SETSIP, CACNG1, CA4, THRSP, GSTM2, TMEM191C, OR2AG1, GJB5,
GFAP, SIGLEC9, SPOCD1, KDM6B, PBOV1, FCRL5, HCRTR2, NDUFA6, NT5E, CIMIP2B, SMIM41, CCDC9B, CARMIL2, DDC, PCDHGA9, SAPCD1, YIPF7, AVPR1A, AANAT, CEP170B, ALX1, PNLIPRP2, GPRASP3, RTL9, CPLANE2,
LOC114841035, FAM240C, STRIT1, TOP6BL, DUSP13B, C17orf113, CFAP97D2, GREP1, H3-7, IQCN, H2BW1, H2BC3, MYH6, ACTA2, HEY1, SLC9A4, IL6, ZNF575, C1orf162, CXCL14, OR2AT4, MSX1, AXDND1, MAG, TNFRSF14,
ITK, IFIT2, ARHGEF33, CFAP45, SBSN, DUSP9, KRT86, PDC, LMNTD1, TMPRSS5, GCSAM, ABO, IL16, BEST3, PNPLA1, ZAR1L, PGLYRP1, PTPRB, NGB, TMEM139, LYL1, RRH, PDZRN4, GTF2A1L, TEX12,
ILDR2, SVOP, SPEF2, IST1, VSTM1, CFAP61, TMED6, GOLGA6B, PDCL2, OAZ3, RGS17, POF1B, KLRG2, PABPC4L, CXCR5, CPSF4L, PTGIR, GLOD5, IL21R, ERICH6B, RBM24, PLD6, SP140L, LRRN4, PDE11A,
TEX29, ZPBP, BTG4, FCER1G, LY6G6C, GSDMA, B3GAT3, SEZ6L, CFB, CASQ2, PCDHAC1, OTOP2, CPXM1, CTSH, BCL2L15, CCNI2, TPSAB1, MYLK2, IGIP, GPR150, HLA-G, GPR142, PLA2G2C, AKR1B15, PSTPIP1,
ANXA2R, TTC36, GRWD1, DDX53, TICAM1, ITPRIPL2, EPN3, ASAH2, NOS2, KCNJ15, XCR1, PPP1R36, SSX1, LOXL4, LPO, STOML3, EFEMP2, VPREB3, IL33, DBH, NFE2, IL32, GPRC5A, FGF10, RNF224,
RBPMS2, PTGDR, NWD2, FAM181B, HSPB8, CHRNB4, KRT17, GYS2, SPHK1, TGM1, ABCA13, PLGLB1, PSORS1C1, FSTL3, NPAS4, IRF2BP1, PDCD1, NWD1, GAD1, ABCA6, MAS1, PSORS1C2, ZNF721, TIGD1, LLGL2,
COPS7A, FAM184A, CAPN2, PCLO, FMNL2, DDX6, CYB5D1, PLSCR4, NEK5, GTF2A2, ARHGAP32, SIN3B, SLCO1A2, PMPCB, RNFT1, ART3, XIRP2, RNFT2, NSRP1, DDX20, ZNF780A, RPA3

Decreased expression (105):
AFG2B ARRDC1 TJP2 HAPLN4 LMBR1 DSG2 VSTM2B PNMA2 DEGS1 OXCT2 CHL1 CHD5 HELZ2 MED4 SNAI2 SCIN GALK2 BLOC1S3 OVOL3 PBDC1 GABBR2 WNT3A PON3 C2orf69 SCP2
VASN GTF2B LPIN2 COL24A1 CLDN18 TIMM29 RASAL1 KCNAB1 CRLF2 TRIM17 SEMA6C NIPSNAP3A NETO1 CCNB1IP1 ABCC2 PLCXD2 IRF9 TMEM269 MYOZ1 PRSS53 TMEM54 VMAC CCDC177 DDHD1 VWA1
FBXO32 CCDC181 SHISA9 IGFBP7 F10 HSPA1L CNKSR1 ANKRD54 SLC11A1 TM4SF18 CYP4Z1 UCP3 SLC22A2 NOL11 MXD4 CD24 PAQR9 SNAP91 KCMF1 ADGRL1 LARS2 PMS1 HDAC2 FAR1 ST7
CABLES1 BIK MSH6 DSCAML1 ZIC1 TFF3 CCDC60 PCDHGA12 ZNF470 ACAN TRIL DSTYK CHD4 DLG3 HSF2 WNT5B NCKAP5 MOB1B ALDH6A1 NOL12 PLXDC1 AP4E1 PDE8B SNTG1 CASTOR2
ROR2 NSUN4 GNG12 UBE3A AKAP8L
